# CPC008 A375 24H-at-csc-18 brd-k01121114-10.0

Organism: Homo sapiens
Source: Enrichr library LINCS L1000 Chem Pert
Set type: genes differentially expressed after treatment with a drug or compound
Resource: https://clue.io/

Up-regulated or higher (46):
FOXM1, APEH, FSD1, MBNL1, ARHGEF10, CACNG4, ABCF2, PRY, LOC100499177, PRKG1, ISYNA1, DECR2, FBLN2, CFLAR, PPP6R1, NRIP3, MLNR, CEP104, MEST, IL13RA1, COIL, CAPN6, POU3F2, PCMT1, ART3,
KAT7, PATJ, EIF4E, EPHB2, VCL, ITFG2, PTPN13, C1orf56, ITGA5, SYK, IMPG1, GAS2, ADGRG1, COL4A3, IGHM, COL10A1, DUSP26, ANKRA2, LOX, IL16, WASHC3

Down-regulated or lower (148):
ABCG4, ABR, ACAT2, ACSBG1, ACTC1, ADAM5, ADM, ADRB2, ADSS2, AGL, AGPAT1, AIP, ALDH7A1, ALOX5AP, ALPK1, ANK2, ANXA2P2, ANXA7, AP1S1, APOC4, APOD, ARHGAP25, ARHGAP35, ARSD, ASH1L,
ASPH, ATF5, ATP2B1, ATP6V0C, ATP6V1G1, ATP9A, ATPAF2, BACE2, BCKDHB, BCL6, BDH2, BMAL1, BRCA2, BRINP3, BTBD3, BTF3P11, BZW1, CACNB1, CACNB2, CAMLG, CCDC15, CCDC25, CCDC33, CCDC40, CCHCR1,
CCL5, CD58, CDK13, CGREF1, CHD5, CHEK1, CHRNG, CISD1, CLCN7, COASY, COPS7B, COPS8, CREBBP, CREBZF, CYLD, DAPK2, DCP1A, DCPS, DECR1, DENR, DLEC1, DNAJC3, DRD1, DSG2, DUSP4,
DYRK1B, E2F2, EBP, EDEM1, EHMT1, EIF5A2, EN1, EPHA3, ERAP1, ETF1, EWSR1, FAM149A, FGFR2, FKBP15, FNDC3A, FST, GABRB3, GABRG2, GABRR2, GAR1, GART, GBA3, GRM2, GYG2, GYPA,
HMGCR, HMGCS1, IL17RC, IL27RA, IMPDH1, INPP1, ITCH, KCMF1, KCNJ16, KHDC4, LINC01558, LSR, MAPKAPK5, MELK, METRN, MRPS16, MTCL1, MTMR1, MYC, NALF2, NSUN6, NUP93, OGFOD3, OXA1L, PGRMC1,
PIN1, PPP2R5D, PROM1, PSD4, PYGL, RAB11FIP2, RAB27A, RAB4A, RAI14, RASGRF1, RETREG2, RRN3, RRP12, RRS1, RXYLT1, SMARCA4, SMYD3, TMCO1, TPD52L2, USP7, XK, ZDHHC6, ZNF813
